Organism: Homo sapiens
Source: Harmonizome dataset Carcinogenome Chemical Perturbation Carcinogenicity Signatures
Set type: small molecule perturbation
Association: gene-small molecule perturbation associations by differential expression of gene following small molecule perturbation
Measurement: gene expression by L1000 assay

Increased expression (26):
LCN2, GPATCH8, GATA3, TREM1, SCRN1, INPP4B, ATP11B, PRKCH, SULF1, CIAO3, ADAT1, GPER1, CCNF, PLSCR3, GSTZ1, PHKA1, PNKP, DDHD2, CDK2AP1, P4HTM, NUDT9, RFNG, FOS, IKZF1, SSBP2,
DIPK1A

Decreased expression (30):
- KDM3A (lysine demethylase 3A)
- C2CD5 (C2 calcium dependent domain containing 5)
- FASTKD5 (FASTK mitochondrial RNA regulator 5)
- VDAC1 (voltage dependent anion channel 1)
- HSD17B11 (hydroxysteroid 17-beta dehydrogenase 11)
- GTPBP8 (GTP binding protein 8)
- CAB39 (calcium binding protein 39)
- NUP85 (nucleoporin 85)
- TLCD3A (TLC domain containing 3A)
- HMGCS1 (3-hydroxy-3-methylglutaryl-CoA synthase 1)
- PUF60 (poly(U) binding splicing factor 60)
- CDKN1B (cyclin dependent kinase inhibitor 1B)
- MRPS7 (mitochondrial ribosomal protein S7)
- RAI14 (retinoic acid induced 14)
- PLK1 (polo like kinase 1)
- NT5C (5', 3'-nucleotidase, cytosolic)
- C5 (complement C5)
- JPT1 (Jupiter microtubule associated homolog 1)
- NGRN (neugrin, neurite outgrowth associated)
- SLC7A5 (solute carrier family 7 member 5)
- IARS2 (isoleucyl-tRNA synthetase 2, mitochondrial)
- YOD1 (YOD1 deubiquitinase)
- ETNK1 (ethanolamine kinase 1)
- NVL (nuclear VCP like)
- LAP3 (leucine aminopeptidase 3)
- LTC4S (leukotriene C4 synthase)
- KCTD2 (potassium channel tetramerization domain containing 2)
- SUMO4 (small ubiquitin like modifier 4)
- REEP1 (receptor accessory protein 1)
- SQLE (squalene epoxidase)

Gene list: CRCGN013_HEPG2_24H:E04
d-mannitol 5.02 um perturbation at 24 h in HEPG2 (Carcinogenome)
